Organism: Homo sapiens
Source: Enrichr library L1000 Kinase and GPCR Perturbations
Set type: genes differentially expressed after knockdown, knockout, mutation or overexpression of the named gene
Resource: https://clue.io/

Up-regulated or higher (300):
AANAT, ABI3BP, ACAN, ACSM1, ACTR3B, ADAM23, ADAM7, ADCK2, ADGRE3, AGAP2, AGO4, AK1, ALPI, ANGEL1, ANKRA2, AP3S2, APOBEC3G, APOBR, ARC, ARPIN, ART4, ATG2A, ATP5F1D, ATXN3, AVPR2,
AXIN1, B3GALT1, BCOR, BFSP2, BRINP3, C2CD2L, CAB39L, CACNA1G, CACNA1S, CALCB, CALML4, CARD8, CC2D1A, CCDC121, CCDC22, CCDC33, CCNB1, CD180, CDH5, CDO1, CELF1, CEP170B, CFLAR, CLCN2, CLEC2D,
CNKSR1, CNTLN, COBL, COBLL1, COLEC10, CORO1B, COX17, COXFA4, CPM, CSNK1G1, CSTA, CTNNA1, CUL3, CYB5R3, DBR1, DCAF10, DDX24, DEFB126, DIAPH3, DLG5, DLGAP1, DLK2, DLX6, DOCK5, DOK1,
DOP1A, DPF2, EEF1G, EMC7, ENTPD5, EPCIP, ERP44, ESRRB, EXO5, EXOSC4, FAF1, FAM182A, FBXO22, FCHSD2, FDFT1, FIRRM, FKBP9, FN1, FOXG1, FOXJ2, GABARAPL2, GART, GDAP2, GEMIN7, GGTLC2,
GLI2, GNAI1, GP6, GPR4, GPR88, GTPBP1, GUCA2A, GVINP1, HCK, HEPH, HIF3A, HLA-F, HOOK1, HSPA1L, IFI30, IFNA6, IGKV1-5, IKBKB, IL17B, IL1R2, IL1RN, INPP5B, INTS1, IQCK, KANSL2,
KATNIP, KDM4B, KIAA0087, KIF4A, KLF12, KLHL28, KLHL36, KLKB1, KREMEN2, KRT12, KRT84, LAMA3, LCMT2, LCN1, LCP1, LETM1, LOC100130331, LOC100131510, LOC441204, LOC646934, LOC730227, LPAL2, LPCAT3, MAFF, MAGOH,
MAP2K6, MAP4K2, MAPK13, MDM2, MIA3, MLLT10, MMP20, MRPL22, MRPL39, MRPS15, MSH3, MSL2, MT1M, MT4, MYL7, N4BP3, NBR1, NCF2, NCOA2, NFATC2IP, NFKB2, NFKBIE, NOVA2, NPTXR, NR0B2,
NR5A1, NRF1, NSD3, NTRK3, NUBP1, NUDT6, NUDT7, NUP85, NXT1, OPN1SW, OR6A2, OR7E47P, OSTF1, PAOX, PDPN, PDZD2, PECR, PHAF1, PIGO, PKD1, PLA2G15, PMEPA1, POLH, POLR1C, POLR1HASP,
POU2F1, PPARG, PPP1R3A, PPP1R9A, PPP2R5D, PPP3CA, PPWD1, PRKCH, PRKCQ, PRMT7, PRSS50, PRUNE1, PSEN2, PSMD4, PTGER2, PTPRS, QSER1, RBP3, RDH16, RELA, RGP1, RHBDL1, RIPPLY3, RNF122, RPA4,
RPL28, RPL34, RPL37, RPL7A, RPS15, RPS18, RPS24, RPS4X, RREB1, RRN3P1, RSF1, RXRB, S100A4, SART1, SCUBE3, SDF2, SDS, SEC16A, SLC20A2, SLC2A10, SLC9A5, SMARCAL1, SNX1, SOCS1, SSRP1,
STAP2, SURF1, SV2C, SYNJ1, TAF4, TBC1D10B, TBCA, TBX2, TCF7, TCL6, TCTA, TEDAR, TEKT2, TEX28, THRA, TMEM143, TMEM185B, TMEM53, TNK2, TPT1, TTTY14, UBC, UBE2I, UBL5, UBOX5,
UGT2A3, USP49, UTY, VPS13D, WASF2, WBP4, WDR45, WFDC8, WRNIP1, YIPF1, YIPF4, ZBTB3, ZFP30, ZFY, ZMIZ1, ZNF14, ZNF143, ZNF277, ZNF334, ZNF410, ZNF419, ZNF430, ZNF606, ZNF764, ZNF778

Down-regulated or lower (300):
ABCC9, ABI2, ACAP1, ACTN3, ADAM10, ADAM18, ADNP2, ADRA1A, ALG13, AOPEP, ARHGDIG, ARL4A, ASAP3, ATF7IP, ATP13A1, ATP2B3, ATP2C1, AURKC, AVP, BAIAP2, BCO1, BECN1, C11orf21, C11orf71, C1QTNF3,
CACNA1F, CANX, CAPN10, CAPN5, CASR, CAVIN2, CCDC134, CCNJ, CDC25A, CDC25B, CDC25C, CDH15, CDH18, CDX4, CEMP1, CFAP410, CHPF, CLCN4, CLDN18, CLTC, CNTN6, COMMD8, COQ9, CPA2, CPLANE2,
CRYBA1, CRYBB2P1, CRYBB3, CRYGC, CST8, CTNNA3, CUL5, CYP2A13, DCTN6, DGCR5, DIO3, DNAAF8, DNAJC11, DST, DSTYK, DYRK1A, EEA1, EHMT2, ELAVL3, EPHB1, EPHB4, EPOR, ERICH1, ESRRA, ESRRG,
ETAA1, EVC, EWSR1, FAM13C, FAM50A, FGF16, FH, FKRP, FLJ11710, FNDC8, FNTB, FOXA2, FOXB1, FOXD3, FOXN1, FOXP3, GABRA6, GDF2, GEM, GID4, GIPR, GJA5, GLP2R, GNAT1, GOLGA8G,
GP9, GPR135, GPR27, GPR65, GRIN2D, GRM1, GRM8, HDHD3, HOXD3, HRH2, HRH3, HSF4, HTR1B, HTR7P1, HTT, IFNA1, IFNA2, IFNA8, IGHG1, IGLV6-57, IL18, IL36R, INHA, INHBA, INTS3,
ITGA2B, ITGB1, JAK2, JPT2, KCNA2, KCNA3, KCNE1, KCNH4, KCNJ13, KCNK13, KCNK7, KCTD9, KLRA1P, KLRG1, KMT5B, KRT33B, LARGE1, LAX1, LCOR, LDAH, LDLR, LGALS13, LIM2, LINC00312, LLGL1,
LOC100130741, LOC100131532, LOC100505650, LOC399904, LOC79999, LOXL2, LRAT, LRP12, LRP2BP, MAGEC2, MAP3K10, MAP6D1, MED13, MORC2, MOS, MRPL3, MRPL4, MTG1, MTMR2, MTMR8, MUC8, MUSK, MVB12B, MYC, MYCL,
NABP1, NGF, NIN, NKG7, NLK, NOS1, NOX3, NPAS2, NPHP1, NPVF, NR5A2, NR6A1, OR10C1, OR10H2, OR1D2, ORC4, P2RX2, PACC1, PAPPA2, PCDHA10, PCDHB17P, PCDHGA9, PDE1C, PDGFB, PDZD7,
PFN1, PGAP1, PGGHG, PGRMC1, PHF24, PIERCE1, PKD2, PKD2L1, PLA2R1, PLEKHH3, POU6F1, PPP1CB, PPP4R1, PPP4R2, PPY2P, PRDM1, PRSS1, PRSS12, PSD, PSORS1C1, PTPN1, PYGO1, RAB3IL1, RAD23B, RAMP2,
RAMP3, RARS2, RAX, RBM26, RBPJL, RCOR3, RORC, RPL13A, RPL19, RPL30, RPS2, RPS3A, RSPH14, RUNX2, RXFP3, SCAMP1, SCLY, SCN2B, SEL1L, SEMA3E, SEPTIN2, SEPTIN7, SKA1, SLC14A2, SLC35B1,
SLC4A7, SLC5A2, SLC5A5, SLC66A1, SMAD6, SMARCA4, SMG6, SNX6, SOX14, SOX3, SPEF1, SPHK2, SST, SSX1, ST8SIA2, SULF1, SYF2, SYK, TAF12, TAF6, TBX21, TECR, THOC5, THSD7A, TLR4,
TMA16, TMPO, TNNI3K, TPM1, TRIM17, TRIM48, TRMU, TSC22D2, TSPAN32, TSPY1, TSSK1B, TTLL3, UBE2M, UGGT2, USP24, VENTX, VEZF1, ZDHHC8BP, ZNF208, ZNF33B, ZNF358, ZNF528, ZNF692, ZP2, ZWINT

Gene list: KCNK2 knockdown 96h HA1E
